Gene list: MK-3903_HepG2/C3A
Species: Homo sapiens
Database: Harmonizome dataset Tahoe Therapeutics Tahoe 100M Perturbation Atlas
Description: MK-3903 perturbation in HepG2/C3A cell line (Tahoe Therapeutics)
Set type: drug perturbation
Association: gene-drug perturbation associations by differential expression of gene following drug perturbation
Measurement: gene expression by RNA-seq

Increased expression (100):
- ITGA2 (integrin subunit alpha 2)
- AKAP12 (A-kinase anchoring protein 12)
- ERRFI1 (ERBB receptor feedback inhibitor 1)
- DCBLD2 (discoidin, CUB and LCCL domain containing 2)
- TIMP1 (TIMP metallopeptidase inhibitor 1)
- SPTBN1 (spectrin beta, non-erythrocytic 1)
- DSPP (dentin sialophosphoprotein)
- ASPH (aspartate beta-hydroxylase)
- SVIL (supervillin)
- EHBP1 (EH domain binding protein 1)
- SPATS2L (spermatogenesis associated serine rich 2 like)
- PLOD2 (procollagen-lysine,2-oxoglutarate 5-dioxygenase 2)
- FAM107B (family with sequence similarity 107 member B)
- GMDS (GDP-mannose 4,6-dehydratase)
- FRMD5 (FERM domain containing 5)
- GBE1 (1,4-alpha-glucan branching enzyme 1)
- MAML2 (mastermind like transcriptional coactivator 2)
- SERPINA1 (serpin family A member 1)
- ITGB1 (integrin subunit beta 1)
- HSP90AB1 (heat shock protein 90 alpha family class B member 1)
- ELL2 (elongation factor for RNA polymerase II 2)
- SAMD4A (sterile alpha motif domain containing 4A)
- SERPINE1 (serpin family E member 1)
- TBC1D8 (TBC1 domain family member 8)
- HIVEP2 (HIVEP zinc finger 2)
- ENO1 (enolase 1)
- DLC1 (DLC1 Rho GTPase activating protein)
- RUNX1 (RUNX family transcription factor 1)
- PRAG1 (PEAK1 related, kinase-activating pseudokinase 1)
- GRB10 (growth factor receptor bound protein 10)
- RASGRF2 (Ras protein specific guanine nucleotide releasing factor 2)
- HSP90AA1 (heat shock protein 90 alpha family class A member 1)
- CCL20 (C-C motif chemokine ligand 20)
- LMO7 (LIM domain 7)
- EEF1A1 (eukaryotic translation elongation factor 1 alpha 1)
- ASAP2 (ArfGAP with SH3 domain, ankyrin repeat and PH domain 2)
- ATXN1 (ataxin 1)
- ERO1A (endoplasmic reticulum oxidoreductase 1 alpha)
- SDC4 (syndecan 4)
- MT2A (metallothionein 2A)
- FOXP1 (forkhead box P1)
- FAT1 (FAT atypical cadherin 1)
- EXT1 (exostosin glycosyltransferase 1)
- DSTN (destrin, actin depolymerizing factor)
- SOS1 (SOS Ras/Rac guanine nucleotide exchange factor 1)
- NEDD9 (neural precursor cell expressed, developmentally down-regulated 9)
- DST (dystonin)
- RRBP1 (ribosome binding protein 1)
- ZBTB20 (zinc finger and BTB domain containing 20)
- DTNA (dystrobrevin alpha)
- TRIO (trio Rho guanine nucleotide exchange factor)
- ROBO1 (roundabout guidance receptor 1)
- KYNU (kynureninase)
- PITPNC1 (phosphatidylinositol transfer protein cytoplasmic 1)
- KIAA1217 (KIAA1217)
- TGFBR2 (transforming growth factor beta receptor 2)
- LRRTM4 (leucine rich repeat transmembrane neuronal 4)
- CRY1 (cryptochrome circadian regulator 1)
- TMSB10 (thymosin beta 10)
- TM4SF1 (transmembrane 4 L six family member 1)
- CEMIP2 (cell migration inducing hyaluronidase 2)
- LRMDA (leucine rich melanocyte differentiation associated)
- MAN1A1 (mannosidase alpha class 1A member 1)
- PRRC2C (proline rich coiled-coil 2C)
- HSPD1 (heat shock protein family D (Hsp60) member 1)
- PDGFB (platelet derived growth factor subunit B)
- RTN4 (reticulon 4)
- FMNL2 (formin like 2)
- ESYT2 (extended synaptotagmin 2)
- AFDN (afadin, adherens junction formation factor)
- IL1RAP (interleukin 1 receptor accessory protein)
- PSME4 (proteasome activator subunit 4)
- ACSL5 (acyl-CoA synthetase long chain family member 5)
- SLC2A3 (solute carrier family 2 member 3)
- WWC2 (WW and C2 domain containing 2)
- MBNL2 (muscleblind like splicing regulator 2)
- DOCK4 (dedicator of cytokinesis 4)
- IGF2BP2 (insulin like growth factor 2 mRNA binding protein 2)
- JMJD1C (jumonji domain containing 1C)
- TBC1D22A (TBC1 domain family member 22A)
- STAT1 (signal transducer and activator of transcription 1)
- SRGAP1 (SLIT-ROBO Rho GTPase activating protein 1)
- SRPK1 (SRSF protein kinase 1)
- CCDC88A (coiled-coil and HOOK domain protein 88A)
- NSUN6 (NOP2/Sun RNA methyltransferase 6)
- ARFGEF3 (ARFGEF family member 3)
- ACSL3 (acyl-CoA synthetase long chain family member 3)
- TOP1 (DNA topoisomerase I)
- TMEM181 (transmembrane protein 181)
- NFE2L2 (NFE2 like bZIP transcription factor 2)
- P4HA1 (prolyl 4-hydroxylase subunit alpha 1)
- NFAT5 (nuclear factor of activated T cells 5)
- ROCK2 (Rho associated coiled-coil containing protein kinase 2)
- NPAS2 (neuronal PAS domain protein 2)
- ARL5B (ARF like GTPase 5B)
- CUL3 (cullin 3)
- MAGI2 (membrane associated guanylate kinase, WW and PDZ domain containing 2)
- USP34 (ubiquitin specific peptidase 34)
- DUSP6 (dual specificity phosphatase 6)
- NEDD4L (NEDD4 like E3 ubiquitin protein ligase)

Decreased expression (100):
- C3 (complement C3)
- CTSB (cathepsin B)
- APOA2 (apolipoprotein A2)
- RPL37A (ribosomal protein L37a)
- TPT1 (tumor protein, translationally-controlled 1)
- RPS12 (ribosomal protein S12)
- RPS6 (ribosomal protein S6)
- VCL (vinculin)
- RPL23 (ribosomal protein L23)
- RPL9 (ribosomal protein L9)
- AHSG (alpha 2-HS glycoprotein)
- IGF2 (insulin like growth factor 2)
- RPLP1 (ribosomal protein lateral stalk subunit P1)
- RPS29 (ribosomal protein S29)
- SLC23A1 (solute carrier family 23 member 1)
- FST (follistatin)
- ITGAV (integrin subunit alpha V)
- ECE1 (endothelin converting enzyme 1)
- RPL26 (ribosomal protein L26)
- RPS3 (ribosomal protein S3)
- RPL31 (ribosomal protein L31)
- RPL35A (ribosomal protein L35a)
- RPL13A (ribosomal protein L13a)
- RPS8 (ribosomal protein S8)
- DHRS2 (dehydrogenase/reductase 2)
- HNMT (histamine N-methyltransferase)
- NOL4L (nucleolar protein 4 like)
- FTL (ferritin light chain)
- APOB (apolipoprotein B)
- PLIN2 (perilipin 2)
- GPC6 (glypican 6)
- SERPINA3 (serpin family A member 3)
- RPS23 (ribosomal protein S23)
- APOC1 (apolipoprotein C1)
- RPS25 (ribosomal protein S25)
- EIF3A (eukaryotic translation initiation factor 3 subunit A)
- N4BP2L2 (NEDD4 binding protein 2 like 2)
- AOPEP (aminopeptidase O (putative))
- RPL36 (ribosomal protein L36)
- TNS3 (tensin 3)
- AUH (AU RNA binding methylglutaconyl-CoA hydratase)
- IGFBP1 (insulin like growth factor binding protein 1)
- DHRS3 (dehydrogenase/reductase 3)
- TNFSF14 (TNF superfamily member 14)
- RPL7A (ribosomal protein L7a)
- CP (ceruloplasmin)
- RPS27A (ribosomal protein S27a)
- SELENOP (selenoprotein P)
- CYP24A1 (cytochrome P450 family 24 subfamily A member 1)
- FOXN3 (forkhead box N3)
- HMGA1 (high mobility group AT-hook 1)
- APOE (apolipoprotein E)
- RPL37 (ribosomal protein L37)
- RPS14 (ribosomal protein S14)
- MED13L (mediator complex subunit 13L)
- RALGAPA2 (Ral GTPase activating protein catalytic subunit alpha 2)
- RAN (RAN, member RAS oncogene family)
- TNRC6B (trinucleotide repeat containing adaptor 6B)
- LGR5 (leucine rich repeat containing G protein-coupled receptor 5)
- LCOR (ligand dependent nuclear receptor corepressor)
- COL27A1 (collagen type XXVII alpha 1 chain)
- RPL34 (ribosomal protein L34)
- ARID3A (AT-rich interaction domain 3A)
- AKAP9 (A-kinase anchoring protein 9)
- CAMK2N1 (calcium/calmodulin dependent protein kinase II inhibitor 1)
- RPL38 (ribosomal protein L38)
- RPS16 (ribosomal protein S16)
- RPLP2 (ribosomal protein lateral stalk subunit P2)
- RPS13 (ribosomal protein S13)
- RPS10 (ribosomal protein S10)
- RBCK1 (RANBP2-type and C3HC4-type zinc finger containing 1)
- ENPP1 (ectonucleotide pyrophosphatase/phosphodiesterase 1)
- RPL15 (ribosomal protein L15)
- RBMS1 (RNA binding motif single stranded interacting protein 1)
- RPS21 (ribosomal protein S21)
- ABCA5 (ATP binding cassette subfamily A member 5)
- NDRG1 (N-myc downstream regulated 1)
- SORL1 (sortilin related receptor 1)
- CDR2 (cerebellar degeneration related protein 2)
- TMC7 (transmembrane channel like 7)
- TTC28 (tetratricopeptide repeat domain 28)
- RPLP0 (ribosomal protein lateral stalk subunit P0)
- SCN9A (sodium voltage-gated channel alpha subunit 9)
- GNAS (GNAS complex locus)
- PTPRK (protein tyrosine phosphatase receptor type K)
- RPL11 (ribosomal protein L11)
- SQSTM1 (sequestosome 1)
- CHD9 (chromodomain helicase DNA binding protein 9)
- EEF1B2 (eukaryotic translation elongation factor 1 beta 2)
- RPS20 (ribosomal protein S20)
- UBE2B (ubiquitin conjugating enzyme E2 B)
- EFNA1 (ephrin A1)
- CPT1A (carnitine palmitoyltransferase 1A)
- CCAR1 (cell division cycle and apoptosis regulator 1)
- RACK1 (receptor for activated C kinase 1)
- B2M (beta-2-microglobulin)
- ATP9A (ATPase phospholipid transporting 9A)
- MRTFA (myocardin related transcription factor A)
- RPS17 (ribosomal protein S17)
- RPS11 (ribosomal protein S11)
